Gene set: Chlorambucil-4.5 mg/kg in Corn Oil-Rat-Spleen-1d
Species: Rattus norvegicus
Database: Enrichr library DrugMatrix
Set type: genes differentially expressed in rat or human cells and tissues after a compound
Resource: https://ntp.niehs.nih.gov/drugmatrix/

Up-regulated or higher (317):
Irf1, Lgals3bp, C9h2orf69, Mast3, Kdelr1, Tagln, Tsc22d1, Adgre5, Septin5, LOC366772, Pip5k1c, Eln, Katnbl1, Ltbp4, Ctsz, Marcksl1, Kcna2, Aif1, Zmiz2, Nkg7, Pgs1, Psmb9, Rps15, Pabir1, Fbh1,
Leng9, Gpx3, Adamtsl2, Eef1b2, Maf1, Septin4, Loxl1, Ypel3, Rab29, Map4k3, Coa5, Hspa8, Orm1, Clu, Notch1, Cyb561a3, Guk1, Raly, Icam2, Serpini2, Col4a1, Mbtps1, Cox5a, Lamp1, Tatdn2,
Lrp1, Cotl1, Dnpep, LOC120101643, Ncln, Dennd4b, Ddx39a, Rhoc, Ucp2, Rrp7a, Cdc42, Atg16l1, Ccl5, Tp53, Bsg, Inpp5d, Myh9, Lrg1, Fcna, Acta2, Tmem43, Ap2m1, Lsp1, C1qa, Ebf1,
Nit1, Hmox1, Tmem126a, Ubqln1, Snx5, Srsf5, Inpp5b, RT1-DMa, Jkamp, Slc6a18, Sp140, Vps51, Hspa5, Slc25a3, C1qb, Ly86, Flna, Cd74, Rack1, Ip6k1, Akr1b1, Rasa3, Jak3, Serpina3m, Lck,
RT1-Da, Copz1, Ramp2, Clic5, Rab4b, Akr1a1, Pola2, Ets1, Nr1h3, Rpl12, Cd63, Lage3, Sdf2l1, Prpf6, Vim, C1qc, Kmt2b, Psmb10, Sft2d1, Nubp1, Pygo2, Iah1, Rpl10, Nrep, Dpf1,
Btg2, Prg2, Cnpy3, Fbln5, Gda, Camta2, Nop53, Prex1, Pnp, Pgghg, Anapc2, C19h1orf198, C1qbp, Tmcc2, Msmo1, Fcgr3a, Apoe, Pitpnb, Smad5, Rps11, Trnt1, Atp13a1, Sparc, Gdi2, Cnot8,
Chd3, Alas2, Taldo1, Fnbp4, Tmem50a, Tln1, Fkbp1a, Fermt3, Cln6, Nrbp1, Dnase1l3, Prf1, Sema6d, Lamtor1, Rps6, Septin9, Ube2z, Atp1a3, Psmd11, Mfge8, Cd53, Pklr, Dpp7, Cope, Rnf10,
Cib1, Isyna1, Tpm4, Cavin3, Gpha2, Atp5mc2, Cebpd, Rab3ip, Shank3, Nap1l4, Ppp1r18, Tsc22d3, Rps3a, Nfkb1, Rhoa, Snw1, ARD1, Lrba, LOC100125365, Trim28, Sert1, Slc25a36, Prelid1, Cxcl10, Mbd3,
Slc7a7, RGD1563521, Lat, Sumo3, Pon2, Setd1a, Hal, Psmd2, Rpl39, Nherf1, Txnip, Pttg1ip, Shmt2, Kmt5c, Gsta2, Pgk1, Myo9a, Ldha, Npc2, Serp1, Hcfc1r1, Arhgap27, Prcc, Hprt1, Srsf11,
Rassf5, Rpl21, Eif5, Tmem176a, Snn, Laptm5, Exoc3l4, Cybc1, Mrps5, Copb2, Acsl4, Asic3, C17h6orf62-ps1, Selenop, Prkd2, Pnpla2, Ibsp, Ei24, Acp5, Tbc1d2b, Btf3, Nnt, Cnp, Ackr3, Fmnl1,
Psmd3, Ccn2, Eva1b, Abhd8, Rpl10a, Mrfap1, Ptp4a3, Cc2d1b, Psmb7, Tuba1b, Abcf2, Zfp36l2, LOC641523, Capg, Septin1, Osbpl9, Arrb2, Cuta, Tcf7, Ppp2r1b, Slc7a12, Acyp1, Tln2, Furin, Mllt6,
Wipf1, Il16, Atp1b3, Pcolce, Plcg1, Thpol1, Cyp1a1, Gstp1, Degs1, Mrpl17, Per1, Shisa5, Pik3cd, Cd8b, Slpi, Pgam1, Cabin1, Fcgrt, Pkdcc, Clic2, P4hb, Rnf114, Ppp1cc, Arhgap45, Hnrnpa1,
Hfe, Vcam1, Coq2, Dusp3, Prdx1, Grn, Git2, Cd36, Tpt1, Gnb1, B3gnt7, Il2rb, Rpl32, Rps10, Ctss, Psme1, Nup153

Down-regulated or lower (283):
Chchd3, Ran, Farsb, Kifc1, Ankrd13c, Bpgm, Isca1, Slc48a1, Anp32e, Gypc, Jchain, Alad, Asxl1, Mrpl21, Qki, Arl5c, Ddx6, Sdhb, Nedd4l, Fcf1, Ostf1, Psma2, Vegfa, Ssr3, Fbxo7,
Wbp2, Rnasel, Use1, RGD1564906, Abcb10, Tubb4b, Tbca, Mrpl43, Fbl, Top1, Inhbe, Morc3, Adra1b, Pdcd6ip, Cox7b, Glul, Cic, Emb, Capn15, Rpl6, Pck2, Dennd5a, Cks2, Tram1, Rec114,
Tgoln2, Pts, Il2rg, Cycs, Dnajc9, Pgap6, Ints14, Gpnmb, Tyrobp, Slu7, Dek, Hmgn1, Papss1, Eif5b-ps1, Ca2, Ndufv2, Mmp14, Ncapd2, Haus4, Churc1, Stmn1, H2az2, Ppp1cb, Arl8b, Hnrnpk,
Hectd1, Hmbs, Bola3, Hspe1, Gmfg, Cdca8, Tmem134, Eif3a, Banf1, Prph, Rbis, Ccl6, Glod5, Nxt1, Ctnnbl1, Lcp2, Arid1b, Hnrnpm, Prc1, Tmed9, Blk, Fam89b, Hmga2, Eif2s2, Clta,
Abi3bp, Rrm1, Tmem256, Cnot10, Tacr1, Cavin1, Zfand6, Psma5, Mpp1, Amfr, Vdac3, Popdc2, Zcchc7, Rpl35a, Ikzf5, Micos10, Rps7-ps20, Mki67, Adora3, Ybx3, Psmd5, Prdx2, Ap1s2, Larp4b, Dut,
Ptpn11, Bcas2, Arhgap11a, S100a9, Ccnt2, Tsc22d4, Sub1, Mrpl18, Il18, LOC685020, Zbtb7a, Spic, Atp2b1, Anxa1, Hip1, Cdkn2c, Tmem14c, Esd, Vdac2, Snrpel1, Fech, Actl6a, Ccna2, Id2, Cstb,
Ndufb11, Dot1l, Ehd1, Stt3b, Ncoa1, RBMXRT, Baat, Timm10, Nfe2, Plac8, Cdk1, Marcks, Tardbp, RGD1561181, Sh3bgrl3, Gpbp1, Txn1, Scn4a, Hmgn3, Pecr, Hrg, Ewsr1, Pcbp1, Dapk1, Rps8,
Fmc1, Mgat3, Urod, Uba2, Eif4e2, Pilrb2l2, Dyrk2, Mycbp2, Atp5mc1, Fth1, Sdcbp, Hypk, Gins1, Emc10, Mau2, Hmgb2, Psmb4, Eif4e, Zfp414, Krcc1, Sertad2, Gadd45a, Nptxr, Nlgn2, Bzw2,
Hmgb1, Lgals3, Son, Syvn1, Faap24, LOC100910973, Atp5f1a, Ypel4, Hp1bp3, Pacc1, Uqcrh, Atp5mf, Spop, Pop5, Ptgds, Stradb, Nop10, Slc40a1, Cnot9, Mybl2, Rpl23, Rilpl2, LOC685548, Eif3h, Npy,
Tcp11l2, Fcmr, RT1-DMb, Cndp1, Akap17a, Atp5f1c, Zfx, Xpo7, Tor1aip1, Rpsa, Memo1, Tfrc, Trpm7, Zc3h15-ps3, Smim7, Cdv3l1, Itm2c, Ppp4r3a, Ifrd2, Minpp1, Med1, Cxxc5, Tbce, Rbbp6, Lyz2,
Clec4a3, Cert1, Rab24, Snx3, Dhrs11, Kel, Ube2e2, Rps20, Tfam, Zdhhc20, Cd37, Afg3l2, Swi5, Tacc3, Ndufa5, Snrnp27, Rfc3, Psma4, Rnpc3, Rps19, RGD1309362, Lsm5, Mmp2, Nme2, Rpl13a,
Lyl1, Psma6, Ddx27, Acaa2, Mxd4, Skic8, Llph-ps1, Chst10
